Palmatine (chloride)_SW 1088
Homo sapiens, Harmonizome dataset Tahoe Therapeutics Tahoe 100M Perturbation Atlas

Palmatine (chloride) perturbation in SW 1088 cell line (Tahoe Therapeutics)

Set type: drug perturbation
Association: gene-drug perturbation associations by differential expression of gene following drug perturbation
Measurement: gene expression by RNA-seq

Increased expression (100):
SERPINE1, FN1, TGFBI, COL6A3, GLIS3, EXT1, MYH9, ANXA2, MAP1B, PLOD2, HMGA2, PRELID2, FLNA, ENO1, AGAP1, DCBLD2, CD44, TIMP3, LDHA, TRIO, IGFBP3, TPM4, PRSS23, PTPRM, SMYD3,
ITGA2, NR3C1, CALU, MACF1, DPYD, PTK2, ECE1, SEPTIN7, FNDC3B, SERPINE2, GSK3B, ATXN1, ERBIN, EXOC4, USP34, ITGB1, TFPI, SEMA3A, AHNAK, PRKCA, RUNX1, ASPH, SPTBN1, IGF2BP3, CALD1,
FBXL7, BZW1, CSNK1A1, GAPDH, EXOC6B, LIMS1, PDGFC, RASAL2, AKAP12, IMMP2L, PTPN12, HIPK2, PRKDC, LAMC1, FAM20C, ERC2, ALK, RERE, CANX, SMC4, HSP90AA1, HPCAL1, MKLN1, UBR4, SYNGAP1,
LPP, CCDC14, SPRED2, RAD51B, CAPN2, KIF2A, NAV1, FAT1, ITGAV, KIF5B, CDC42BPA, PSD3, ZEB2, SKAP2, NRXN3, PPFIBP1, TAOK1, GFPT2, SYNPO, RBMS1, AHR, F3, ARL6IP1, EIF4G3, FTH1

Decreased expression (100):
- TMSB10 (thymosin beta 10)
- HSPA5 (heat shock protein family A (Hsp70) member 5)
- HSP90B1 (heat shock protein 90 beta family member 1)
- HLA-B (major histocompatibility complex, class I, B)
- SPARC (secreted protein acidic and cysteine rich)
- NDRG1 (N-myc downstream regulated 1)
- PTMA (prothymosin alpha)
- TTC3 (tetratricopeptide repeat domain 3)
- GOLGA4 (golgin A4)
- RPL23 (ribosomal protein L23)
- CXCL8 (C-X-C motif chemokine ligand 8)
- MT2A (metallothionein 2A)
- B2M (beta-2-microglobulin)
- TMEM158 (transmembrane protein 158)
- MMAB (metabolism of cobalamin associated B)
- SDC4 (syndecan 4)
- S100A10 (S100 calcium binding protein A10)
- PDIA6 (protein disulfide isomerase family A member 6)
- ZCCHC7 (zinc finger CCHC-type containing 7)
- IL6 (interleukin 6)
- ANKRD17 (ankyrin repeat domain 17)
- H3-3B (H3.3 histone B)
- PDIA3 (protein disulfide isomerase family A member 3)
- P4HB (prolyl 4-hydroxylase subunit beta)
- EIF1 (eukaryotic translation initiation factor 1)
- COG5 (component of oligomeric golgi complex 5)
- RPL37 (ribosomal protein L37)
- CCNI (cyclin I)
- S100A6 (S100 calcium binding protein A6)
- RPL12 (ribosomal protein L12)
- RSAD2 (radical S-adenosyl methionine domain containing 2)
- COL6A1 (collagen type VI alpha 1 chain)
- PABPC1 (poly(A) binding protein cytoplasmic 1)
- RPL28 (ribosomal protein L28)
- PTGES2 (prostaglandin E synthase 2)
- ERO1A (endoplasmic reticulum oxidoreductase 1 alpha)
- ZFP36L1 (ZFP36 like 1 zinc finger CCCH-type)
- RPS13 (ribosomal protein S13)
- CD63 (CD63 molecule)
- LGALS3 (galectin 3)
- BNIP3L (BCL2 interacting protein 3 like)
- RPS6 (ribosomal protein S6)
- RPS11 (ribosomal protein S11)
- ZC3HAV1 (zinc finger CCCH-type containing, antiviral 1)
- RPS23 (ribosomal protein S23)
- MORF4L2 (mortality factor 4 like 2)
- RPS5 (ribosomal protein S5)
- ADM (adrenomedullin)
- WSB1 (WD repeat and SOCS box containing 1)
- SLC25A37 (solute carrier family 25 member 37)
- RPL35A (ribosomal protein L35a)
- HBP1 (HMG-box transcription factor 1)
- EIF4A1 (eukaryotic translation initiation factor 4A1)
- TMEM165 (transmembrane protein 165)
- RPS24 (ribosomal protein S24)
- CFDP1 (chromatin remodeling protein CFDP1)
- RPL32 (ribosomal protein L32)
- TM4SF1 (transmembrane 4 L six family member 1)
- GOLGB1 (golgin B1)
- MED13L (mediator complex subunit 13L)
- RPLP1 (ribosomal protein lateral stalk subunit P1)
- FRMD6 (FERM domain containing 6)
- RPL26 (ribosomal protein L26)
- ELP2 (elongator acetyltransferase complex subunit 2)
- LMNA (lamin A/C)
- COL3A1 (collagen type III alpha 1 chain)
- AP3B1 (adaptor related protein complex 3 subunit beta 1)
- SRRM2 (serine/arginine repetitive matrix 2)
- NOP58 (NOP58 ribonucleoprotein)
- RPS8 (ribosomal protein S8)
- ARRDC3 (arrestin domain containing 3)
- HLA-A (major histocompatibility complex, class I, A)
- RPL31 (ribosomal protein L31)
- TOMM7 (translocase of outer mitochondrial membrane 7)
- RSL1D1 (ribosomal L1 domain containing 1)
- KAZN (kazrin, periplakin interacting protein)
- RPL38 (ribosomal protein L38)
- COPA (coat protein complex I subunit alpha)
- RPS16 (ribosomal protein S16)
- PFN1 (profilin 1)
- PAG1 (phosphoprotein membrane anchor with glycosphingolipid microdomains 1)
- SLC2A1 (solute carrier family 2 member 1)
- PCOLCE (procollagen C-endopeptidase enhancer)
- SPDYA (speedy/RINGO cell cycle regulator family member A)
- PRRC2C (proline rich coiled-coil 2C)
- HM13 (histocompatibility minor 13)
- S100A9 (S100 calcium binding protein A9)
- TM9SF3 (transmembrane 9 superfamily member 3)
- SLC38A1 (solute carrier family 38 member 1)
- RPS12 (ribosomal protein S12)
- CHCHD2 (coiled-coil-helix-coiled-coil-helix domain containing 2)
- POLR2A (RNA polymerase II subunit A)
- HERPUD1 (homocysteine inducible ER protein with ubiquitin like domain 1)
- C1R (complement C1r)
- NAV2 (neuron navigator 2)
- MT1X (metallothionein 1X)
- RPS17 (ribosomal protein S17)
- PID1 (phosphotyrosine interaction domain containing 1)
- UBE2D2 (ubiquitin conjugating enzyme E2 D2)
- MON2 (MON2 regulator of endosome-to-Golgi trafficking)
